Organism: Homo sapiens
Source: Enrichr library LINCS L1000 Chem Pert
Set type: genes differentially expressed after treatment with a drug or compound
Resource: https://clue.io/

Up-regulated or higher (38):
- BEX3 (brain expressed X-linked 3)
- BTG2 (BTG anti-proliferation factor 2)
- CCL20 (C-C motif chemokine ligand 20)
- CDKN1A (cyclin dependent kinase inhibitor 1A)
- CHODL (chondrolectin)
- CHST1 (carbohydrate sulfotransferase 1)
- CSPG4 (chondroitin sulfate proteoglycan 4)
- CSRP2 (cysteine and glycine rich protein 2)
- CX3CR1 (C-X3-C motif chemokine receptor 1)
- CYP4B1 (cytochrome P450 family 4 subfamily B member 1)
- DNAJC12 (DnaJ heat shock protein family (Hsp40) member C12)
- EDNRB (endothelin receptor type B)
- EGFL6 (EGF like domain multiple 6)
- FAS (Fas cell surface death receptor)
- FDXR (ferredoxin reductase)
- GCLC (glutamate-cysteine ligase catalytic subunit)
- GPM6B (glycoprotein M6B)
- IFI27 (interferon alpha inducible protein 27)
- IL6R (interleukin 6 receptor)
- KCNN2 (potassium calcium-activated channel subfamily N member 2)
- MAGED2 (MAGE family member D2)
- MPPED2 (metallophosphoesterase domain containing 2)
- MTSS1 (MTSS I-BAR domain containing 1)
- PAPSS2 (3'-phosphoadenosine 5'-phosphosulfate synthase 2)
- PDGFC (platelet derived growth factor C)
- PDZD2 (PDZ domain containing 2)
- PTPRN2 (protein tyrosine phosphatase receptor type N2)
- RGS1 (regulator of G protein signaling 1)
- SLC4A4 (solute carrier family 4 member 4)
- SPOCK2 (SPARC (osteonectin), cwcv and kazal like domains proteoglycan 2)
- TBX2 (T-box transcription factor 2)
- TGFBR3 (transforming growth factor beta receptor 3)
- TMEM47 (transmembrane protein 47)
- TMT1A (thiol methyltransferase 1A)
- TNS3 (tensin 3)
- UGDH (UDP-glucose 6-dehydrogenase)
- UST (uronyl 2-sulfotransferase)
- VAT1 (vesicle amine transport 1)

Down-regulated or lower (26):
- AOC1 (amine oxidase copper containing 1)
- AXIN1 (axin 1)
- CCNB1 (cyclin B1)
- CRIM1 (cysteine rich transmembrane BMP regulator 1)
- DAPK1 (death associated protein kinase 1)
- DPYSL2 (dihydropyrimidinase like 2)
- EIF5A (eukaryotic translation initiation factor 5A)
- FOXG1 (forkhead box G1)
- GABRP (gamma-aminobutyric acid type A receptor subunit pi)
- GPNMB (glycoprotein nmb)
- IGFBP5 (insulin like growth factor binding protein 5)
- MKI67 (marker of proliferation Ki-67)
- MMP7 (matrix metallopeptidase 7)
- NIBAN1 (niban apoptosis regulator 1)
- NLRP2 (NLR family pyrin domain containing 2)
- PRPF4 (pre-mRNA splicing tri-snRNP complex factor PRPF4)
- PRSS2 (serine protease 2)
- RFC2 (replication factor C subunit 2)
- S100A9 (S100 calcium binding protein A9)
- SCD (stearoyl-CoA desaturase)
- SLC38A1 (solute carrier family 38 member 1)
- TACSTD2 (tumor associated calcium signal transducer 2)
- TLR4 (toll like receptor 4)
- TMEM158 (transmembrane protein 158)
- ZBTB18 (zinc finger and BTB domain containing 18)
- ZWINT (ZW10 interacting kinetochore protein)

Gene list: LJP005 A549 24H-barasertib-3.33
